Organism: Homo sapiens
Source: PTMsigDB
Category: sites that change under a drug in P100 assays

Proteins with sites that go up (227):
- ABLIM1 (actin binding LIM protein 1): S458 up
- ACACA (acetyl-CoA carboxylase alpha): S5 up
- AFAP1L1: S745 up
- AFTPH: T617 up
- AHCTF1: S1232 up
- AHDC1: S846 up; S849 up
- AIDA: S162 up
- AJM1: S109 up
- AKAP13: S1565 up
- AKIRIN2: S21 up
- ALS2: S1335 up
- AMOTL1: S269 up
- ANAPC1: S688 up
- ARHGAP23: S423 up
- ARHGAP35: S1179 up
- ARHGAP5: S1195 up; S968 up
- ARHGEF16: S191 up
- ARHGEF17: S546 up
- ARHGEF2: S645 up
- ATAD2: S41 up
- ATG2B: S497 up
- ATRX: S1527 up
- BAG3: S173 up
- BBX: S243 up
- BIN1: S331 up
- BTF3 (basic transcription factor 3): S158 up
- C11orf58: S17 up
- C8orf33: T19 up
- CAMSAP1: S862 up
- CARMIL2: S1381 up
- CBX3: S176 up
- CCNL1: S374 up
- CDC37: S13 up
- CDCA3: S68 up
- CDK11B (cyclin dependent kinase 11B): S713 up
- CDK2: Y15 up
- CDK3: Y15 up
- CDYL: S149 up
- CEP170: S971 up
- CHAMP1: S308 up
- CKAP4: S17 up
- CLIP1: S204 up
- CLTC: T394 up
- CNOT12: S1029 up; S1297 up; S1652 up
- COG3: S663 up
- COPS3 (COP9 signalosome subunit 3): S410 up
- CSNK2B: S209 up
- CWC22: S829 up
- DAB2IP: S978 up
- DCP1B: S275 up
- DIP2B: T71 up
- DLG1: S575 up
- DNPH1: S12 up
- DPF2: T176 up
- DPYSL2 (dihydropyrimidinase like 2): T509 up
- DSN1: S58 up
- DST: S1382 up
- DYNC1LI2: S383 up
- EBAG9: S36 up
- EDC4: S729 up; T693 up; S844 up
- EHMT2: S197 up
- EIF2A: S506 up
- EIF4A3: S12 up
- EIF4G1: S1145 up
- EML2: S179 up
- ENSA: S83 up
- EPB41L5: S348 up
- ERC1: S21 up
- EXPH5: S1733 up
- FBL: S124 up
- FGD1 (FYVE, RhoGEF and PH domain containing 1): S135 up
- FLNA (filamin A): S1533 up; S2414 up
- FTSJ1: S328 up
- FXR2: T411 up
- GEMIN7: T3 up
- GFPT1: S261 up
- GLI2: S970 up
- GON4L: S1255 up
- GTF2F1: T154 up
- H1-10: S2 up
- H1-2: S36 up
- HCFC1: S666 up
- HERC1: S1521 up
- HERC2: S2454 up
- HIRIP3: S530 up
- HMGA1: S44 up
- HMGN5: T31 up
- HNRNPA2B1: S85 up; S225 up
- HNRNPAB: S255 up
- HNRNPU: S4 up
- HOMEZ: T451 up
- HP1BP3: S465 up
- HSPB1: S15 up
- HUWE1: S1084 up; S2600 up; S3662 up
- IGF2R: S2409 up
- INPP5F: S123 up
- IRF2BP2: S240 up
- ITGB4 (integrin subunit beta 4): S1474 up
- JUN: S63 up
- KANK2: S323 up
- KHSRP: S274 up
- KRR1: S3 up
- LATS1: S613 up
- LIN54: S310 up
- MAGED2: S206 up; S218 up
- MAP2: S1782 up
- MAP2K4: S257 up
- MAP3K11: S524 up
- MAP7D1: S399 up; S446 up
- MARCKSL1 (MARCKS like 1): S36 up
- MAVS: S222 up
- MBOAT2: T474 up
- MCM2: S13 up
- MCM6 (minichromosome maintenance complex component 6): S13 up
- MCM7: S365 up
- METTL3: S243 up
- MISP: S394 up
- MLLT1: S475 up
- MTA1 (metastasis associated 1): T564 up
- MTFR1: S119 up
- MTFR1L: S238 up
- MYBBP1A: S11 up
- MYH3: S1200 up
- NCAPH: S81 up
- NCOA3: S857 up
- NCOA5: S126 up
- NELFE: S115 up
- NOC2L: S56 up
- NOP2: S732 up
- NUP107: S86 up
- NUP93: T766 up
- NUSAP1: S269 up
- PABIR2: S50 up
- PARD3: S809 up
- PATJ: T335 up
- PCM1: S93 up
- PCYT1A: S329 up
- PDS5B: S1383 up
- PEAK1: S281 up
- PHLDB1: S419 up; S461 up
- PIMREG: S129 up
- PLEC: S4386 up; S4382 up
- PLEKHO2 (pleckstrin homology domain containing O2): S390 up
- PPIG: S397 up; S687 up
- PPP1R14A: S128 up
- PPP1R14B: T143 up
- PPP1R15A: S143 up
- PRKCA: S226 up
- PRMT2IP: S586 up
- PRP4K: Y849 up; S277 up
- PSMD1: T311 up
- PTPN12: S435 up
- PUM1: S209 up
- PXN: S85 up
- RALGPS2: S308 up
- RANBP2: S3207 up
- RASL11A: S217 up
- RBM12: S424 up
- RBM15: S292 up; S674 up; S765 up
- RICTOR: S21 up
- RIPK1: S320 up
- RNF20: S138 up
- RNPS1: S266 up
- ROCK2: S1361 up
- RPL26 (ribosomal protein L26): S32 up
- RPL26L1: S32 up
- RPL30: S10 up
- RPLP1 (ribosomal protein lateral stalk subunit P1): S104 up
- RPS5: S142 up
- RPTOR: S863 up
- RRP36: S73 up
- RTKN: S106 up
- SAFB2: S444 up
- SALL2: S684 up
- SCAF1: S929 up
- SEC22B: S137 up
- SENP6: S221 up
- SF3B2: S309 up
- SGO1: S468 up
- SIPA1: S67 up
- SLAIN2: S366 up
- SLBP: T171 up
- SMARCA4: S1417 up
- SORBS2: S553 up; S302 up
- SPAG1: S418 up
- SPICE1: S764 up
- SREK1: T363 up
- SRGAP2: S916 up
- SRSF3: S5 up
- SSH3: S9 up
- SURF6: S74 up
- TACC2: S2226 up
- TASOR: T921 up
- TCF20: S1005 up
- TCOF1: S1350 up
- TFPT: S249 up
- TK1: S13 up
- TLE1: S286 up
- TNS1: T775 up
- TOMM22: S15 up
- TP53: S315 up
- TP53BP1: S525 up
- TPR: S2073 up
- TRIM28: S501 up
- TRRAP: S2051 up
- TTC28 (tetratricopeptide repeat domain 28): S2224 up
- U2SURP: S67 up
- UBAP2: S473 up
- UBTF: S389 up
- UGP2: S448 up
- USP24: S1299 up
- VEPH1: S430 up
- VIM: S430 up
- WDR62: S1123 up
- XBP1: S47 up
- YTHDC1: S424 up
- YTHDC2: S1221 up
- ZC2HC1A: S292 up
- ZC3H13: T82 up
- ZC3H18: S868 up
- ZMYM2: S305 up
- ZMYND8: S682 up
- ZNF24: S274 up
- ZNF394: S12 up
- ZNF462: T1008 up
- ZNF592: S1089 up
- ZNF740: S44 up

Proteins with sites that go down (206):
- CTDSPL2: S104 down
- AHSG: S138 down
- WAC: S64 down
- SF3B1: T211 down; S194 down
- PRKAA1: S496 down
- CFL2: S3 down
- ARHGEF12: S41 down
- TRIM33: S1119 down
- HNRNPA3: S14 down
- NUP160: S1157 down
- RAB11FIP5: S296 down
- MEPCE: S152 down
- MICAL3: T887 down
- PRRC2C: S878 down
- PEG10: S252 down
- ANKRD17: S1709 down
- PTMA (prothymosin alpha): S2 down
- CCNH: T315 down
- EPB41L2 (erythrocyte membrane protein band 4.1 like 2): S598 down
- SMARCAL1 (SNF2 related chromatin remodeling annealing helicase 1): S112 down
- CDC42EP3: S108 down
- FEZ1: S316 down
- MELK: S529 down
- DNMT1: S1105 down
- MFF: S157 down
- NUMBL: S324 down; S224 down; S305 down
- PARN (poly(A)-specific ribonuclease): S163 down
- CCDC93: S305 down
- DBNL: T291 down; S269 down
- CLASP1: S1196 down
- CCNT2 (cyclin T2): S480 down
- PLEKHG1 (pleckstrin homology and RhoGEF domain containing G1): S998 down
- HEXIM2: S76 down
- EDC3: S161 down
- SIN3A: S860 down
- TMEM238: S154 down
- REPS1 (RALBP1 associated Eps domain containing 1): S709 down
- RSL1D1: S427 down; T465 down
- LARP4: S722 down
- URI1: S372 down
- SHROOM3: S1221 down
- ADD1: S726 down
- BPTF: S1300 down
- MAST2: S92 down
- CTPS1: S562 down
- MATR3: S188 down
- FUNDC2: S151 down
- RAB11FIP1: S435 down
- NPM1: T199 down; S4 down; S254 down
- TUBA1B: S340 down
- BRIP1: S1237 down
- POLA2 (DNA polymerase alpha 2, accessory subunit): T130 down
- ATXN2L: S339 down
- NUMB: S295 down; S276 down
- DKC1 (dyskerin pseudouridine synthase 1): S494 down
- AFF1: S588 down
- BAG6: S973 down
- GOLGA4: S71 down
- WDR47: S312 down
- MTSS2 (MTSS I-BAR domain containing 2): S428 down
- KLC1 (kinesin light chain 1): S600 down; S547 down
- IMPDH1: T6 down
- FOXK1: S101 down
- NCBP3 (nuclear cap binding subunit 3): S415 down
- ABCF1 (ATP binding cassette subfamily F member 1): S166 down
- NOL7: S133 down
- MLLT11: S84 down
- AKAP1: S151 down
- LRRFIP2: S328 down
- GLYR1: S130 down
- CDC42EP4: S292 down
- PKP3: S314 down
- PPHLN1: S73 down
- TERF2IP: S203 down
- RECQL4: S89 down
- ABI2: S242 down
- FRMD6: S542 down
- PHC3 (polyhomeotic homolog 3): S842 down
- SEC61B: S17 down
- CAMK2G: T287 down
- LRRC47: S431 down
- DDX21: S71 down
- AP3B1 (adaptor related protein complex 3 subunit beta 1): T661 down
- IRS2: S1176 down; S560 down; S365 down
- MACF1: S1367 down
- EHBP1: S1058 down
- YAP1: S61 down
- FARSA: S301 down
- RTN4: S15 down
- SLC12A2: T217 down
- RANBP10: S386 down
- PAGR1: S237 down
- ZRSR2 (zinc finger CCCH-type, RNA binding motif and serine/arginine rich 2): S384 down
- MAPKAPK5: T368 down
- UCKL1: S63 down
- PCBP1: S264 down; S189 down
- MSL2: S345 down
- NUP153: T699 down; S614 down
- EEIG1 (estrogen-induced osteoclastogenesis regulator 1): S251 down
- RRP15: T19 down
- RACGAP1: S628 down
- PRKAB1: S108 down
- ZNF318: S2035 down; S1896 down
- RHPN2: S639 down
- ZFC3H1 (zinc finger C3H1-type containing): S1046 down
- HNRNPM: S575 down
- PA2G4: S2 down
- SVIL: T657 down
- HSP90AA1: S453 down
- RGPD3: S797 down; T800 down
- ARPP21: S364 down
- MSL1: S126 down
- EIF4ENIF1: S577 down
- NCBP1: S22 down
- ZNF638: S128 down
- TBC1D10B: T148 down
- BRSK2: S416 down
- ATXN1L (ataxin 1 like): T330 down
- ADAR: S825 down
- TP53I11: S14 down
- EHD2: S468 down
- PCDH1: S984 down
- MAP3K4: S1252 down
- PNPLA2: S404 down
- FOSL2: S200 down
- TPD52L2: S166 down
- SH3KBP1 (SH3 domain containing kinase binding protein 1): S230 down
- ORC2: T226 down
- HSF1: S363 down
- ABI1: S225 down
- PSMA5: T55 down
- ADD3: S693 down
- TNS3: T632 down
- CAP1: S308 down
- ANLN: S642 down
- BABAM1: S29 down
- SHROOM2: S974 down
- RIPK3: S410 down
- CRTC3 (CREB regulated transcription coactivator 3): S62 down
- HDGFL2: S454 down
- SLC4A7 (solute carrier family 4 member 7): S242 down
- BAIAP2: S2 down
- TNFAIP3: S645 down
- PDCD4: S76 down
- TLE3: T328 down
- TPX2: S486 down
- UBR4: S625 down
- PJA1: S70 down
- TTN: S33614 down
- RAVER1: S567 down
- EMD: S171 down
- RIF1: S2348 down
- FAM117A: S145 down
- RNF168: S470 down
- NONO: T15 down
- MCM4: T110 down
- PRICKLE2: S695 down
- WDR43: S77 down
- ERRFI1: S251 down; S369 down
- RAPGEF6: S1494 down
- AGAP3: S538 down
- EIF3F: S258 down
- SETD2: T2056 down; S532 down
- TBC1D4: S341 down
- TOR1AIP1: T220 down
- STMN1: S16 down
- GPATCH8: S1107 down
- DLG5: S1021 down
- PAICS: S27 down
- SMG7: S781 down
- MAP7: S219 down
- UBE4B: S105 down
- GFPT2: S244 down
- NFRKB: S298 down
- LEO1: S630 down
- ZSCAN29: S153 down
- PLIN3: S241 down
- RBBP5: S497 down
- THOC1: S2 down
- THRAP3: S408 down
- TRA2B: T201 down
- MICALL1: S471 down
- CASC3: S148 down
- TTYH3: S496 down
- MPRIP: T542 down; S993 down
- MTDH (metadherin): S568 down
- RFC1: T506 down
- MLF2 (myeloid leukemia factor 2): S238 down
- PDHA1: S293 down
- HOMER3: S159 down
- MAP3K2: S153 down
- RGS3: S992 down
- FMNL2: S171 down
- CDK17: S146 down
- NPHP4 (nephrocystin 4): S142 down
- PML: S505 down; S527 down
- GSK3A: Y279 down
- EIF4B: S422 down
- TUBA4A: S340 down
- TPM2: S283 down
- MYO10: S1411 down
- YWHAE: S210 down
- CEP131: S78 down
- PROB1: S855 down
- GPR39: S396 down
- EIF4G3: S1156 down

Proteins with sites that go both ways (40):
- A9Z1X7: S778 up; S547 down
- AHNAK (AHNAK nucleoprotein): T324 up; S135 down; S115 up; S3412 up; S5552 up; S5099 down; S5448 down
- AKAP12 (A-kinase anchoring protein 12): S1328 up; S612 down
- BCLAF1 (BCL2 associated transcription factor 1): S496 down; S648 down; S268 up
- CD2AP (CD2 associated protein): S458 up; S224 down
- DCAF1 (DDB1 and CUL4 associated factor 1): S979 up; S1000 down
- DNTTIP2 (deoxynucleotidyltransferase terminal interacting protein 2): S381 up; T61 down; S117 down
- DOCK7 (dedicator of cytokinesis 7): S929 down; S30 up
- DYNC1LI1 (dynein cytoplasmic 1 light intermediate chain 1): S487 up; S405 down
- EEF2 (eukaryotic translation elongation factor 2): Y434 down; T57 up; T54 up; S48 up
- GIGYF2 (GRB10 interacting GYF protein 2): S30 up; S236 down
- H1-3 (H1.3 linker histone, cluster member): T147 down; S37 up
- H1-4 (H1.4 linker histone, cluster member): T18 down; S36 up
- KLC2 (kinesin light chain 2): S610 up; S582 down
- LARP1 (La ribonucleoprotein 1, translational regulator): T785 up; S774 up; S521 down; S1056 down; S143 up; S517 down
- LMNA (lamin A/C): S22 down; S404 up; S636 up; T3 up
- LMNB1 (lamin B1): S23 up; T20 up; S391 down; S393 up
- LMO7 (LIM domain 7): S1026 up; S300 down; S926 down
- MAP1B (microtubule associated protein 1B): T1949 down; T2034 up; S1653 up; T1853 down
- MAP4 (microtubule associated protein 4): S806 up; T521 down; S825 up; S1073 down; S941 down
- MKI67 (marker of proliferation Ki-67): S1636 up; S357 down; S1207 up
- MVB12A (multivesicular body subunit 12A): S232 down; S170 up
- NOLC1 (nucleolar and coiled-body phosphoprotein 1): S508 down; S397 down; S538 down; S623 up
- NUCLEOLIN (nucleolin multifunctional protein): S67 up; S619 up; T121 down
- NUMA1 (nuclear mitotic apparatus protein 1): S1840 down; S1225 up; S1969 down
- PAK2 (p21 (RAC1) activated kinase 2): S2 up; S141 down
- PAK4 (p21 (RAC1) activated kinase 4): S104 up; S181 down
- PAPOLG (poly(A) polymerase gamma): S648 down; S708 up
- PPP1R12A (protein phosphatase 1 regulatory subunit 12A): T696 up; S445 down; S507 up
- RASAL2 (RAS protein activator like 2): S864 down; S928 up
- SEPTIN7 (septin 7): T332 up; T426 down
- SEPTIN9 (septin 9): S22 up; S30 down; S23 down
- SPTBN1 (spectrin beta, non-erythrocytic 1): T2187 down; S2169 up
- SRRM1 (serine and arginine repetitive matrix 1): S560 up; S562 up; S874 down
- SRRM2 (serine/arginine repetitive matrix 2): T983 down; T2409 down; S1320 up; T2289 up; S2702 down; S1179 down; S2449 up; S2581 up
- SRSF11 (serine and arginine rich splicing factor 11): S207 up; S449 down
- STK10 (serine/threonine kinase 10): S454 down; T952 up
- TMPO (thymopoietin): S351 up; T208 down
- TNIK (TRAF2 and NCK interacting kinase): S769 up; S707 down
- TNIP1 (TNFAIP3 interacting protein 1): S442 down; S403 up

Signature: DMSO
